# GSE111247 14 V 7 TEMOZOLOMIDE HUMAN

Organism: Homo sapiens
Source: Enrichr library RummaGEO DrugPerturbations 2025
Set type: genes differentially expressed after treatment with a drug or compound
Resource: https://rummageo.com/

Up-regulated or higher (8):
- ATP5F1E (ATP synthase F1 subunit epsilon)
- CADM3 (cell adhesion molecule 3)
- FGF20 (fibroblast growth factor 20)
- INSRR (insulin receptor related receptor)
- OXGR1 (oxoglutarate receptor 1)
- PNPLA5 (patatin like domain 5, triacylglycerol lipase)
- TNFRSF11A (TNF receptor superfamily member 11a)
- UPK1A (uroplakin 1A)

Study: GSE111247
